Organism: Homo sapiens
Source: Harmonizome dataset Tahoe Therapeutics Tahoe 100M Perturbation Atlas
Set type: drug perturbation
Association: gene-drug perturbation associations by differential expression of gene following drug perturbation
Measurement: gene expression by RNA-seq

Increased expression (100):
- MT2A (metallothionein 2A)
- GBE1 (1,4-alpha-glucan branching enzyme 1)
- RPS6 (ribosomal protein S6)
- CAPRIN2 (caprin family member 2)
- WWTR1 (WW domain containing transcription regulator 1)
- DST (dystonin)
- HSP90AB1 (heat shock protein 90 alpha family class B member 1)
- BIRC3 (baculoviral IAP repeat containing 3)
- KMT2E (lysine methyltransferase 2E (inactive))
- RPS12 (ribosomal protein S12)
- NFAT5 (nuclear factor of activated T cells 5)
- GAPDH (glyceraldehyde-3-phosphate dehydrogenase)
- TXNIP (thioredoxin interacting protein)
- MT1X (metallothionein 1X)
- ERRFI1 (ERBB receptor feedback inhibitor 1)
- GPRC5A (G protein-coupled receptor class C group 5 member A)
- SPAG9 (sperm associated antigen 9)
- RUNX1 (RUNX family transcription factor 1)
- SQSTM1 (sequestosome 1)
- JMJD1C (jumonji domain containing 1C)
- MT1E (metallothionein 1E)
- SPTAN1 (spectrin alpha, non-erythrocytic 1)
- RPL26 (ribosomal protein L26)
- IGF2BP3 (insulin like growth factor 2 mRNA binding protein 3)
- RERE (arginine-glutamic acid dipeptide repeats)
- PHLDA1 (pleckstrin homology like domain family A member 1)
- ZBTB38 (zinc finger and BTB domain containing 38)
- SLC38A2 (solute carrier family 38 member 2)
- RPS27 (ribosomal protein S27)
- TTC3 (tetratricopeptide repeat domain 3)
- BCAR3 (BCAR3 adaptor protein, NSP family member)
- ZSWIM6 (zinc finger SWIM-type containing 6)
- RPL23 (ribosomal protein L23)
- KDM4C (lysine demethylase 4C)
- USP34 (ubiquitin specific peptidase 34)
- PTP4A2 (protein tyrosine phosphatase 4A2)
- PRELID2 (PRELI domain containing 2)
- TSC22D1 (TSC22 domain family member 1)
- P4HA1 (prolyl 4-hydroxylase subunit alpha 1)
- MKI67 (marker of proliferation Ki-67)
- IPO7 (importin 7)
- ERC2 (ELKS/RAB6-interacting/CAST family member 2)
- SLK (STE20 like kinase)
- EREG (epiregulin)
- BPTF (bromodomain PHD finger transcription factor)
- SYAP1 (synapse associated protein 1)
- SLCO1B3 (solute carrier organic anion transporter family member 1B3)
- AREG (amphiregulin)
- APLP2 (amyloid beta precursor like protein 2)
- RPS17 (ribosomal protein S17)
- CCDC88A (coiled-coil and HOOK domain protein 88A)
- ZC3H11A (zinc finger CCCH-type containing 11A)
- KTN1 (kinectin 1)
- BNIP3L (BCL2 interacting protein 3 like)
- SON (SON DNA and RNA binding protein)
- GCLM (glutamate-cysteine ligase modifier subunit)
- VEGFC (vascular endothelial growth factor C)
- FNIP1 (folliculin interacting protein 1)
- RCOR1 (REST corepressor 1)
- USP12 (ubiquitin specific peptidase 12)
- DNAJC5 (DnaJ heat shock protein family (Hsp40) member C5)
- ARRDC3 (arrestin domain containing 3)
- SEC61A1 (SEC61 translocon subunit alpha 1)
- HIVEP2 (HIVEP zinc finger 2)
- SOX9 (SRY-box transcription factor 9)
- CSNK1A1 (casein kinase 1 alpha 1)
- PDIA6 (protein disulfide isomerase family A member 6)
- FMNL2 (formin like 2)
- TM4SF1 (transmembrane 4 L six family member 1)
- YME1L1 (YME1 like 1 ATPase)
- ITGB1 (integrin subunit beta 1)
- PCNX4 (pecanex 4)
- MKLN1 (muskelin 1)
- RPS2 (ribosomal protein S2)
- RPL36 (ribosomal protein L36)
- KPNA4 (karyopherin subunit alpha 4)
- SET (SET nuclear proto-oncogene)
- EIF4A2 (eukaryotic translation initiation factor 4A2)
- REL (REL proto-oncogene, NF-kB subunit)
- PDIA4 (protein disulfide isomerase family A member 4)
- HOMER1 (homer scaffold protein 1)
- SLC4A7 (solute carrier family 4 member 7)
- RABGEF1 (RAB guanine nucleotide exchange factor 1)
- ENO1 (enolase 1)
- EIF4G3 (eukaryotic translation initiation factor 4 gamma 3)
- AKAP9 (A-kinase anchoring protein 9)
- INTS6 (integrator complex subunit 6)
- CFLAR (CASP8 and FADD like apoptosis regulator)
- VMP1 (vacuole membrane protein 1)
- PHF21A (PHD finger protein 21A)
- RPS8 (ribosomal protein S8)
- VCL (vinculin)
- ERBIN (erbb2 interacting protein)
- RAP2B (RAP2B, member of RAS oncogene family)
- RPL37 (ribosomal protein L37)
- LCOR (ligand dependent nuclear receptor corepressor)
- MACF1 (microtubule actin crosslinking factor 1)
- SUPT16H (SPT16 homolog, facilitates chromatin remodeling subunit)
- BRD4 (bromodomain containing 4)
- HSP90AA1 (heat shock protein 90 alpha family class A member 1)

Decreased expression (100):
VIM, TMSB10, PTMA, IMMP2L, CD44, SERPINE1, TMSB4X, DLG1, SCD, CFAP299, APP, HLA-B, SEMA3C, ZMYND8, TNS3, RIGI, POTEF, LDHA, CADM2, PGK1, SRGAP1, RNF213, IFIH1, STAT1, IL1RAPL1,
ACTG1, EFNA5, SEMA3A, PTK2, LPP, TP63, RASSF8, AHNAK2, ANXA1, TTC28, PTPRF, EXOC4, RPS24, FTL, EHBP1, COL5A2, TANC2, CAVIN1, PLEKHA4, S100A6, HSPA5, SMURF2, RAD51B, ZC3HAV1, TAPBP,
ZNFX1, SLC25A36, RPS27A, MYL12A, ERO1A, DDX5, LOC112694756, WARS1, LRRC49, RGS4, SBF2, DDX60L, KHDRBS1, RBM25, ANXA2, TPM4, PARP14, PRRC2B, PLOD1, SMYD3, SLC38A1, THSD4, SOD2, BABAM2, FTH1,
DOCK11, VDAC1, IFI6, OASL, CSDE1, GNAS, SYT1, HLA-E, KDM3A, DTX3L, RPL7A, EPHA4, RAI1, AGAP1, AGPAT3, SLC16A3, HLA-A, TFRC, SRGN, ENOSF1, PTPN1, SUMF1, DENND1A, ALDH1A1, IFIT3

Gene set: Vilanterol_MIA PaCa-2
Vilanterol perturbation in MIA PaCa-2 cell line (Tahoe Therapeutics)
